Organism: Homo sapiens
Source: Harmonizome dataset Carcinogenome Chemical Perturbation Carcinogenicity Signatures
Set type: small molecule perturbation
Association: gene-small molecule perturbation associations by differential expression of gene following small molecule perturbation
Measurement: gene expression by L1000 assay

Increased expression (1000):
CDPF1, DNAJB2, POLD4, FHL2, MYLK, LRP10, DDB2, MCOLN1, WFS1, DYRK3, DUSP14, CCDC92, GRN, IL1B, STXBP1, FOXO4, IP6K2, PLA2G15, PRAF2, SKIC2, CRELD1, WIF1, TERF2IP, CALCOCO1, FDXR,
EFNB1, IZUMO4, GDI1, RELB, ISG15, BLCAP, SQSTM1, FAT1, TUT1, PHLDA3, GABARAPL1, SLCO3A1, HECTD3, WNT11, TICAM1, GAA, CEMIP2, UBE2L6, TMUB2, TNFAIP1, CST2, SRP14, TMPRSS5, TBX3, IRF9,
MMP24OS, ATOSB, P4HA2, MVP, PPP2R5B, DKKL1, VPS11, PIEZO2, LRPAP1, ABHD4, PDGFA, KDM6B, KCTD17, CASP9, BSDC1, KCND1, HSD17B14, ECH1, CHKB, TRAFD1, PSG2, AEN, TUFT1, PDZD7, ELAVL3,
ZC2HC1C, TMEM53, NRIP2, SFRP5, KIAA1614, SLC26A1, IQSEC3, RASGRP3, ABCA7, ZNF821, APOL2, STAT1, DOHH, HMOX1, DKK3, RAP1GAP, IDUA, PCDHA10, DHX58, COG4, NACAD, P4HTM, TMEM59, CST5, ZNF79,
SPSB3, OR10H1, SUGCT, MOGAT3, BDKRB2, DDA1, PLA2G6, INSL6, FBXO2, BEST1, ARPIN-AP3S2, FOLH1, NCF2, ULK1, INPP5D, KIF26B, ABCB6, LIN37, GPR87, CYP2W1, GPC1, CLSTN3, PINK1, TSHZ2, SAMD9,
APBB3, CTF1, NGB, PI4K2A, SEPTIN4, ADGRD2, MSX2, RGS2, TRIM21, VPS9D1, TRIB1, SYP, WNT7A, ANKRA2, CYTH1, ATPAF2, H2BC21, RNF128, SNCG, SUPT7L, SIL1, MICALL1, PTP4A3, KCNS3, H2AC6,
TNFSF9, MAF, YIPF1, ROM1, INPP1, ABCG1, CADM1, TSNAXIP1, FGF20, CRX, CYTH2, MAPK8IP2, LSR, PCYT1B, DYRK1B, ACKR3, SPATA20, LMAN1L, HCN2, CNPY4, OXCT2, IFI27, CAB39L, GNAI1, SLC12A6,
SSUH2, KRT3, ZNF536, RNF25, ATP6AP1, PLK3, PGK2, HEXA, SSTR3, ADAMTSL2, TIMP2, CDK5R2, OSBPL2, CUL7, RRAGC, ZCWPW1, RNF103, RAB4B, KATNIP, CRYGB, PDE1B, OPTN, BEGAIN, H2BC12, PGPEP1,
TSGA10, HLA-G, LZTR1, PRAMEF12, SHFL, TCF15, FYN, COL7A1, NCSTN, NISCH, SLC2A4, SLC1A7, SSTR5, IL23A, AGPAT4, MSI1, MAG, PIWIL2, TUBG2, OXT, CSRNP2, TP53I3, CDH22, TCP10L, TRIM22,
PRX, SERPINE1, ZNF688, ERVMER34-1, IQSEC2, DLX6, CTSF, NTN3, MACO1, POMT2, NDOR1, LMBR1L, CATSPERH, ARSA, SEC14L5, ENTPD2, WRNIP1, FSTL3, IST1, ARAP1, PTGIR, TLE6, TEX14, ZER1, IRF6,
KLC3, SEMA6C, TNS4, SMPD1, TMC7, THBS3, CDIP1, PRSS50, PERP, CYB5R1, ANO2, GABARAP, TRPV5, DNAH2, BBC3, FKBP6, HSF2BP, NEUROG3, FBXW10B, TBX4, ALX3, GJC2, SEMA6A, PARP3, ITFG1,
PICK1, MAPK8IP3, ABHD8, DNAH17, ALS2CL, ADAMTSL4, SLC12A4, PHKG2, ADAM2, TEC, DRD1, LMTK1, INPPL1, KCNG2, INO80B, CTSA, FURIN, RUNDC3A, WHRN, MUC13, GNL1, PDCD1LG2, GRM6, UBXN6, PCDHGA9,
CORT, ETV7, PMP22, YPEL5, SCAND1, PPME1, LMX1B, MORN1, HSD17B1, EBI3, CCDC40, SLC2A1, GDPD5, DAPK3, HTR6, AKAP4, TTC21B, PTPRN, UPK2, IQCC, GOLGB1, CHMP5, ACTL7B, PCBP3, TSKS,
DZANK1, ZNF506, SARM1, ERBB4, SYNRG, TTLL3, GNB3, ZMAT3, OPRK1, DCTN1, SPINT1, UCN, PLXNB3, ZC3H12A, SIN3B, PAF1, SCRN3, TTBK2, GALT, RAB6B, H2AC19, NR5A1, PSG9, RABEP2, IRF7,
CHRNA10, STAP2, FUT5, CRYBB1, AGRP, HSFX2, CYB5R2, ARHGDIG, ARSD, PSG5, ZNF358, SLC17A6, RAB30, COL9A2, SLC2A6, PRH1-TAS2R14, GTF2B, CPLX3, USP27X, SLC9A5, SPAG4, FAAP24, BIRC7, MAEA, BECN1,
TP53TG5, ABL2, TXLNA, NALF1, ZNF224, OPRD1, TULP1, VAMP1, INA, FGF3, ZNF221, ZNF446, OLFML2A, PIK3IP1, STK10, DOC2B, RBKS, PSG6, DHRS1, AMN, MYH13, NADSYN1, NPFFR1, LUC7L, SNRNP35,
PSG3, METTL22, GHSR, ATG4B, KIAA0319, VSX1, HUNK, MAPK8IP1, CHRNA2, HNRNPC, PSPN, BRINP1, PEX5L, MYL10, CACNG2, KCNA10, HSD17B3, ITGAV, RGS6, ADAMTS7, PTPN1, KRTAP5-3, CAVIN1, ZNRF4, PDK2,
CACNA1C, FAM110A, UBQLN2, MTMR10, MZF1, CPLANE2, MYL9, DMPK, CCNDBP1, RTN2, ZNF205, APH1B, PXDC1, DLX2, HAPLN2, PLXNA1, HLA-F, SLC6A7, WDR44, BORCS8, CBFA2T2, SPATA2L, SLC8A2, PSMD2, NOTCH1,
PLEKHM2, CHGA, ACTL6B, TNIP1, LIMD2, ZKSCAN7, EGFL6, TENT5A, CGB8, ZNG1A, GNG3, PSEN2, SLC7A4, GK2, IFT54, ADAMTS6, MAPRE3, SLC1A6, JCAD, AMIGO2, ITSN2, DIPK2B, MMAB, HLA-B, STARD3,
PODNL1, TRIM15, MINDY1, LRRC36, HPCAL4, SLC1A2, PTPRU, GBX2, USP29, MYL6, MAGEA9B, ARID5A, POMGNT1, TMEM134, MYH14, UBQLN3, SEMA3C, INKA2, NGFR, CST4, PROZ, IGFALS, CDKN2B, CPNE6, ZXDA,
GBA1, CNKSR1, GP9, GCM1, KISS1, DNAI4, NHLH1, PKDREJ, NECAP2, PCDH12, NDRG1, MAP6D1, RING1, ZNF14, OR12D3, KCNJ3, OR3A3, SCPEP1, RABGGTA, MMP27, TAGLN3, PIGV, QSOX1, SULT4A1, CXCR5,
OR2H1, DGKA, G6PC2, FBRS, REM1, CYSLTR2, RALYL, CHRNA4, STAT2, CDKN1C, ST18, ADRB2, SMR3A, CSAD, CNTN2, MXD4, GHRH, NRIP1, SLC18A3, KIF3C, DNAI1, LY6G6F-LY6G6D, ADAP2, SAMD14, NEFH,
FSTL4, POU2F2, SEC31B, CHRD, RRAGB, CASP7, LPO, IL4R, NHLH2, ZSWIM8, ADAM21, KHDRBS2, WDTC1, HTR5A, SLC6A11, ABCC10, NPC1L1, ADAT1, CANT1, SYNPO2, CD2BP2, EMC7, SEC14L2, CARD9, EVC,
SCN2B, APOL1, LAMB3, GPR37L1, TMEM74B, UPK3A, OGFR, HLX, PIGG, DDO, NAGLU, ENGASE, CDC34, SLC9A1, IL25, DHX32, STXBP2, FASLG, SLC29A3, RIPK1, DNASE1L1, TMEM94, PRAMEF13, PACC1, ZNF550,
KLHL24, PLCB2, ADAMTS12, BTG4, RNF122, CAMTA2, PROX1, ULBP1, MISP, CLTCL1, ZXDB, MKNK1, NAGK, ADARB2, EPS8L2, FILIP1L, TBKBP1, MICAL1, AMACR, NECAB3, ATF3, BCORL1, AGER, GNGT2, LGI2,
TMEM40, LTA, KDM8, MRM1, VPS8, CLTB, BMP1, EFCAB6, CYP17A1, SLC12A3, MNT, COLQ, SCN9A, TBC1D17, CARD10, GGTLC1, GSDMB, KIF1A, CD83, AVPR2, IL22RA1, BSN, SLC7A10, PFKFB4, FAM13B,
ENTHD1, LTK, APOBEC3F, YIPF3, TAS2R3, KIRREL1, EFCC1, HGFAC, GPR162, FKBP1B, STAMBP, EPAS1, GCHFR, DENND2A, PTK2B, GPX2, APOA4, RASL11B, NXF2B, ACKR4, NR0B2, ST3GAL5, PSORS1C1, ABLIM3, SPOCK3,
MPPED1, NKX2-1, TTLL1, PRKACG, AUP1, XAF1, CNNM2, PLCH2, ATG9A, THAP3, AGAP2, PACS1, HTR7, SH3PXD2A, NGF, PRKRIP1, TAC3, MAPK11, GBX1, TAAR5, CPTP, KIR3DL3, VRTN, ADAMTS13, QPCT,
NR6A1, PKD1, GNAT1, L3MBTL1, REC8, CST8, INPP5K, SHC2, PBXIP1, KLHL21, USP47, NECAP1, INPP5J, FAM90A1, CDIPT, GTPBP2, H1-2, GFM1, MMP25, GPR32, HTN3, S1PR2, ONECUT1, PNMA3, ARHGAP25,
TRPC6, SHCBP1L, HSPG2, APOL5, IFT70A, OSBPL7, SPI1, PTHLH, ADCYAP1, GIPR, LINC02210-CRHR1, P2RX3, VPS35L, RANBP3, IL21R, SNAP25, NHERF4, KCNJ10, SGCA, REEP2, CCR3, PPIL6, SLC30A4, CFB, FNDC4,
BMP3, FAM3A, CHIA, FAIM2, MAN2C1, VAT1, ZBTB7B, GOLGA8N, ZBTB17, CASZ1, ENTREP2, GMEB2, CEND1, PGAP6, SEC14L4, ZNF112, DRAP1, SLC6A9, CACNA2D2, PLA2G4C, DNAJC12, FAM50A, CHRM2, HAO2, MAU2,
KLK1, UNC13A, DDX19B, CEBPE, MYOG, RBP3, UBXN4, CSDC2, TULP2, ADCY9, THSD1, SNAPC2, A4GALT, SLC34A1, RUBCN, APBB1, LCAT, LOC124906280, EPS8L3, ELMO2, TSC22D2, ACSBG2, FBLN2, JHY, ZNF335,
DAZL, KCNJ6, PEX16, MMP17, OSBP2, RNLS, ZNF415, ESR2, GNAT3, RDH16, MC4R, JUP, CMTR1, FFAR3, PCDH17, CCKAR, ARMCX4, CACNA1F, C6orf89, EVX1, FGF6, NIT1, SCN1B, PANX1, POU3F4,
TMEM265, IL12RB1, PCDH1, IL18BP, XDH, GRIK4, NXPH3, NCDN, ANKZF1, CCNL2, MYF5, SPIN2A, CLCN7, GCC2, ZNF345, RBM41, DUSP8, RHBDD3, IER5, ABCA1, MAPK4, LIMS2, ADAM29, CHRFAM7A, CYP11A1,
SFXN3, COL1A1, TUBA8, SH3TC2, SS18L1, HRH2, SPSB1, SV2B, SCN4A, NEU2, FRMPD1, CAVIN3, CCT8L2, MYCL, TRANK1, NRXN3, FBXL8, STRADA, B3GNT3, N4BP3, CHRNE, HAND2, OFD1, GAS6, KRT24,
VPS39, MAP4K2, GPR132, TRNAU1AP, LYPD3, FAAP20, SLC2A9, ACADVL, SPAG8, CLBA1, SDK2, ACHE, CCPG1, POFUT2, MRNIP, PPP1R14D, P3H1, NMUR1, GRIN2C, LFNG, EHD3, ENTPD3, RNASE12, MOG, ALPP,
CNGB1, TMSB4Y, SYN1, MLLT1, SCT, HOXD1, GLP2R, ARHGAP44, BAX, RUSC2, RASGRF1, HECW1, ZNF223, SCN10A, EIF4A2, AOAH, FAM246A, SMR3B, HTR1E, PYHIN1, CYLD, CYP11B2, TNFRSF10D, PHF7, WASHC5,
TSHB, GSG1, MYO15A, NOCT, SERPINB8, TK2, HOXA6, ABCD1, ASCL3, CLCN2, PDE6A, VPS16, LHX3, PRLH, RGL2, MXRA5, ZNF155, PTCH2, ZFR2, NXPE4, KIF16B, ARHGAP4, POLL, RFPL3, B3GNT4,
TACR2, P2RX2, B3GALT4, ITPKC, SGTA, CRYBA2, SLC12A5, SSH3, GLB1L, PSG4, GFER, SGSH, RIPPLY3, CFAP46, PCSK7, CELF3, TNFSF12, KCNK12, RUNX1, TRIM49D2, LCN1, ROBO4, IFNW1, CEP104, TEX13A,
SYN3, CIRSR, MATN1, KCNB1, AKAP6, GRK5, GRK1, AGTR2, DKK4, RFX3, HOXB1, TAS2R1, TOX3, ARHGEF5, LIMK2, MYO7A, ADRA2B, KIT, PCGF3, KCNQ4, DNAH9, PSG7, ALAS1, ATG13, SLC38A7

Decreased expression (1000):
CCNA2, MAD2L1, CDC20, KIF14, PLK1, KIF20A, UBE2C, LBR, CCNB2, ASPM, CDK1, POLE2, FABP5, EZH2, TOP2A, MELK, TTK, HMMR, HJURP, DLGAP5, PBK, MCM3, PARP1, CDKN3, TPX2,
DCK, BIRC5, CENPA, PSMG1, KIF15, SUV39H1, STMN1, DDIT4, NCAPG2, TMEM109, KIF4A, PSRC1, AURKA, KIF11, CDCA3, CDC45, MKI67, PRC1, NUSAP1, RACGAP1, CENPU, CRTAP, PTTG1, C1QBP, NCAPH,
SPC25, TIMM9, CDK4, CEP55, DEPDC1, THAP11, TROAP, OIP5, DBF4, PIMREG, FOXM1, LMNB1, NEK2, NUP85, VRK1, CENPE, EXO1, KIF23, CDCA8, NEIL3, RPIA, MIS18A, ENOPH1, SPDL1, FBXO5,
CCNB1, GINS2, PUF60, KIF18B, TMPO, TSEN2, MCM10, NDC80, TACC3, KIF18A, CCNF, NDC1, YKT6, CDCA4, CKS1B, UBR7, HMGB2, CHEK1, ERCC6L, MYC, PDSS1, PCBD1, FANCI, SKA1, PAFAH1B3,
CDT1, RFC2, UCHL5, MTERF3, HNRNPA2B1, CYCS, CDC6, TRIP13, RFC3, NUP205, ASF1B, PAXIP1, CENPN, DNAJC9, BORA, LSM5, PARP2, MCM6, TIPIN, ATAD2, UBE2S, ABCE1, TDP1, SHCBP1, RPA3,
ANP32E, MYBL2, NAT10, SPAG5, ZWINT, STIL, EXOSC8, COQ2, HADH, LSM2, TK1, USP1, RRM2, TCERG1, TMEM38B, SMC4, LPGAT1, RFC4, SNRPA, MRPS16, ZNF83, IARS1, LDHD, TM9SF3, TRMT5,
KIFC1, MTHFD2, PLK4, DTL, HDAC2, MTHFD1, ECT2, PTGES3, SLC25A40, NPM3, CHEK2, PHGDH, LSM6, CCNC, CUTC, AXIN1, DHFR, GCSH, CENPF, FEN1, RPL39L, FIRRM, CENPI, CD320, CKAP5,
CHAF1B, AUNIP, PSIP1, PARPBP, ANP32B, H2AZ1, NCAPG, ITGB3BP, ARHGAP11A, GTSE1, CDC25C, EXOSC9, AKT1, POLA1, CKS2, MCM5, MRPS2, SSBP1, POLA2, SEPHS1, COQ3, HSPD1, APPL1, SNRPE, RMI1,
CDC25B, CDC7, DONSON, PRKDC, DSCC1, NUP54, MCM7, PYCR1, DEK, NUCKS1, HMGB1, NCAPD3, RRM1, SLIRP, DTYMK, NUP133, MNAT1, RBM28, LSM3, GINS1, MCM4, TEX10, NUP37, PCLAF, WDHD1,
KIF20B, ELOVL6, DNM1L, SUPT16H, ANAPC1, RBMX, HEATR1, GEMIN2, HNRNPAB, IMPDH2, ANAPC10, CPNE3, G3BP1, MRPL12, PFAS, NUP93, CETN3, ELAVL1, TRIM28, TFDP1, NUP43, HACD3, TMEM168, TUBGCP4, PTDSS1,
LYSET, HAT1, INPP4B, MRPL16, HNRNPF, MRPL19, SSRP1, OXCT1, PSPH, IMPDH1, HAUS4, BARD1, RPP30, MRPL58, HNRNPD, POT1, DNAJC24, SNRPD2, NHP2, DDX46, BRCA1, TAF5, ERH, CCT6A, SNRPF,
SDHB, GTF2A2, NOLC1, RBM14-RBM4, SDHAF3, PGM1, NPM1, BRIX1, MCUB, ITGAE, ARHGAP19, PUS7, WDR12, RUVBL2, ACYP1, CBR3, PPA2, EBNA1BP2, TMX1, MRPL42, HMGN1, WDR43, EPRS1, CBX3, DSN1,
ANXA2, GPSM2, PPID, ZFAND1, GPHN, FBL, GLRX5, DDX50, NSMCE4A, AIMP1, CENPM, USP39, ALG6, PRMT3, RUVBL1, BLM, GPD1L, VBP1, LSM4, DUS4L, SLC35F2, DNMT1, GOLT1B, CS, IPO7,
ZWILCH, NCAPD2, NME4, DNAJC2, IPO4, MPHOSPH9, ORC6, SYNE2, TOP2B, RAD51AP1, PRMT1, ARPC1A, LTF, GGCT, GPN3, SMARCC1, PPIH, ACOD1, YEATS4, CSE1L, SEC61G, MED28, BCAP29, UXT, IARS2,
TOMM22, CDK7, STOML2, GTF2E2, GAR1, NDUFB6, CISD1, ANXA7, RIDA, NEK4, AFG3L2, XPO1, SET, TP53RK, RAN, PAICS, TMEM33, CCNB1IP1, BUB1, COASY, POLK, HNRNPM, AARS1, DCPS, ECD,
CCT4, DNA2, NOC3L, CKAP2, PROSER1, METTL4, TEAD4, RBBP8, CCT5, DARS2, PGRMC1, YES1, PLSCR1, KPNA2, GMPS, RAB33B, HMGN2, MRPL3, SLC2A4RG, PSMA3, PCMT1, PA2G4, SIGMAR1, NUDT15, TP53,
ANAPC15, NUDT21, PSMD14, SMARCD2, SRSF3, RPAP3, SLC25A5, TMEM267, TIMM23, UBE2V2, KLHL7, NPC2, SSR3, DDX39A, CLN6, REPIN1, PMS1, IPO5, CPVL, PUM2, CMC2, DLAT, PDS5A, MPZL1, AGO2,
CCNI, H2AX, SAE1, RAD54B, EIF3E, CAPZA2, GINS3, PAK1IP1, NAE1, EIF4E, AIFM1, CRLF3, PSAT1, MTDH, WDR82, GUF1, SRSF2, CENPX, MAT2B, DAZAP1, VDAC3, CBLL1, BOP1, TIMM8A, PALS2,
CYREN, HELLS, POLE3, NUP107, HPRT1, MTREX, PRPF8, BLMH, UAP1, SYPL1, CD81, SYNCRIP, ZNF22, YME1L1, TKT, NAA15, ATG3, UGP2, MRPL11, E2F8, APOO, LDHB, CHPT1, SNX10, POLR2D,
VDAC1, COPS4, BRD7, OXSM, GMPPB, MED21, PDIA5, MAP3K4, IMMT, RFC5, DDX10, DPY19L4, MCMBP, FAM216A, KIF2C, ATP5PO, NSMAF, PLP2, ZC3H4, NSD2, CDC23, INSIG1, EMC8, PALS1, HOXC10,
GART, MSH2, NEMP1, POLR3K, OLA1, EIF4EBP1, SRP9, LSM8, GDI2, GRSF1, MAK16, IDE, TOMM20, TUBG1, TMEM243, WAPL, HDDC2, NMD3, SRMS, SIVA1, PAPOLA, CALU, HNRNPA3, JADE1, MRPS35,
NPR2, SDHD, PXMP2, NT5DC2, LRRC20, FXYD5, DUT, CDK6, ANKRD17, LARS1, UQCR10, MTPAP, EVL, COMMD10, PDCD2, PCDHB11, NIPSNAP2, FCF1, UCK2, SAP30, NDUFAF4, SNRPD3, UQCRFS1, PUS7L, HNRNPDL,
POLR1G, POLR3G, UBE3C, INTS13, RIOX2, FKBP5, ZDHHC6, MRPS7, TMX2, SLC39A4, MCTS1, PRMT5, PTPRZ1, LRIG1, CBFB, AGPAT5, TAC4, TEX30, ALG9, PUS1, NOAZFP, CSRP2, RPN1, DHTKD1, ARL6IP1,
MAPKAP1, CCDC59, ADSL, POMK, MRPS17, NOL11, NUP155, SLC37A4, TMEM126B, SINHCAF, POLD1, NUDT1, THEM6, IMPA2, TBP, ATG5, MRPS33, SUB1, TUBGCP3, SELENOT, HMGN4, RFWD3, FXN, HEATR3, CEP83,
SNRPA1, CEP43, FBXO17, MTFR1, RTRAF, BMAL2, WDR76, MRPL15, EXOC5, POP7, CENPS-CORT, CPSF6, CASP8AP2, SUCLG2, FANCC, MSL2, SLC27A5, MOCS2, TIMELESS, MSN, RBL1, DCLRE1A, HSPE1, XRCC5, TSPAN3,
DCTD, ASNS, RPRD1A, HSPA14, TCOF1, KDM1A, PYCR3, SPTLC1, SH3D19, VRK2, ACTR6, LSM12, SDAD1, THYN1, IGLL1, PTMA, AK6, RNF130, BUB3, RCC1, BANF1, NOL8, ATP5MC1, AK4, SMAGP,
SUMF2, METTL18, PRKCB, SSR1, HNRNPR, TYW1, TFB2M, DNAAF2, ADISSP, LYPLA1, RPP25, NTAQ1, SRP72, GRB14, RAI1, MSMO1, ELP4, CPAP, POLE, BUD23, LSM7, ORC5, SNUPN, MKRN2, TRMT11,
EIF2S1, THOC7, EIF4A3, MSH6, MTIF2, MDH2, NDUFB2, PYGL, NIP7, SEMA4D, NDUFAB1, NELFB, APIP, NMU, KIAA0586, NOP16, RPL36AL, TRAPPC4, RAB27A, CNIH1, TUBA1B, EPB41L2, EML4, CTCF, VTI1B,
ECHDC1, LRP8, CWF19L1, PRPF19, LYPLA1-TCEA1, ABCC4, SELL, ASXL2, EIPR1, COMMD8, MRS2, NUTF2, NUDT3, APOBEC3A_B, RPS6KA3, GEMIN4, FAF1, MTCH2, POP5, FAM111A, U2SURP, RAD21, FRAT2, CDC123, FRG1,
SMC5, HSD17B11, COA1, FKBP14, HGH1, KPNA3, SPA17, CAND1, CBX5, NCK2, INTS8, LRPPRC, DDX1, ISOC2, XPOT, PLGRKT, RAD54L, SEH1L, ZBTB24, NDUFS4, AHCTF1, DNMT3B, PAGR1, POLD2, DCAF7,
NFIL3, RESF1, DHX29, ZNF146, ATP6V1D, TSPAN14, MRPL24, ENY2, NNT, RABEPK, PAQR3, HLTF, GTPBP8, TMA16, AIMP2, GGH, IFRD2, NAMPT, CHRNA5, FKTN, AZIN1, SLC5A6, PGAM4, RNFT2, SNRPB,
GADD45B, SLC25A32, HLA-DRB3, STT3A, SNX5, HOXC6, TUBB, AHSA1, RNASEH2A, LAS1L, BRD3, RXYLT1, ERLIN1, GSTO1, ZNF16, FUS, ATP5F1C, PTBP1, UBE2K, TRA2B, RHOT1, MRPL35, NASP, CENPC, BCCIP,
MRPL39, HNRNPUL1, CSPG5, ORC3, SF3A2, PRPF18, TASOR, RPL36A, PSMD8, TARS1, USO1, FASTKD3, ZNF106, RIOK2, CARM1, CCT7, IQGAP2, SRPK1, RARRES1, TIMM10, PEBP1, CHAF1A, DPYD, UPF2, MRPL48,
CHORDC1, SNRPB2, FANCG, CSTF3, SNRPG, ZNF207, FKBP3, ARHGAP15, UGCG, SLF2, ZMYM1, GTF2F2, LARP4B, GALP, BATF3, ANP32A, JPT1, CDK2, HAUS6, CDC25A, MRTO4, PPRC1, TMED2, UBP1, PRPF4,
DSG2, LRRC59, MRPL23, TUBA1C, MBNL1, PCDHB16, PDZD8, TFAM, UBA2, AP1AR, NETO2, SLC25A46, PSMB6, COG5, BMPR1A, FN3KRP, DNAJC5, GMNN, SLC19A1, TMEM106B, DCXR, CTDNEP1, THG1L, RBBP4, WWTR1,
BID, TAF9B, GCFC2, PPP1R14B, UBAC1, PRIM1, NUBPL, MCM9, LAMP5, PTPN11, PDHA1, TMEM248, RSAD1, COX15, CCT8, POLR2G, IGFBP4, ASCC3, ENOSF1, PCCB, TOM1L1, YWHAE, NFIB, ZNF274, LIN7C,
PTPN3, RPL26L1, GNAQ, MAPK9, SLC1A3, HMGA1, OGFOD1, RBM3, ANKRD27, CUL1, SMARCD3, ATP5F1B, ADI1, SMCHD1, PTER, CAPRIN1, SEC13, UNC119B, RSU1, GSR, CDK5RAP2, ZMYND11, IRAK1, UTP20, ABHD11,
RAPGEFL1, DDX18, TMEM100, MDN1, NCBP1, SERBP1, UNG, URI1, CHL1, UBE2G2, UBB, LUC7L2, ARHGDIB, QRSL1, PPA1, RLIG1, SULT1E1, DCP2, ZZZ3, HLA-DRB4, TWNK, TFB1M, USP4, ERGIC2, CLOCK,
RPL35, MATR3, PPP2R3C, IFITM2, FZD7, LANCL2, OBI1, BCAT1, ECHS1, TNPO3, XPO4, SAV1, LIPT1, MKKS, STAG2, LARP7, NR2F2, AMMECR1, MDC1, MGP, TXNDC5, TMED10, TSPYL5, ETV1, BCL7B,
VCAN, STEAP1, NUDT6, KLK11, SF3B3, EFHD2, NFYB, EIF3M, ABHD10, PCOLCE2, DENR, UBE2M, NARS2, KRCC1, BICD2, GLOD4, RAD23B, ATRIP, CNDP2, SPRY2, NUS1, DNTT, IMP4, GMFB, NES

Gene list: CRCGN015_MCF10A.WT.HP_24H:C21
mitoxantrone 1.11 um perturbation at 24 h in MCF10A.WT.HP (Carcinogenome)
